# sulfasalazine-6346

Organism: Homo sapiens
Source: Harmonizome dataset CMAP Signatures of Differentially Expressed Genes for Small Molecules
Set type: small molecule perturbation
Association: gene-small molecule associations by differential expression of gene following small molecule perturbation
Measurement: gene expression by microarray

Increased expression (98):
A2M, ADORA1, AKAP7, ALDOB, AMT, AP1M2, APOLD1, ARID1A, ASPHD1, ATAD5, CACNB2, CACTIN, CD82, CPB2, CSNK1E, CYB561, CYTH3, DMPK, DNAJA4, DNM3, DVL2, EDIL3, EPOR, ETV5, EXD3,
FGF5, FGF9, FLJ11292, FZR1, GATA3, GDAP1, GJA8, GLYR1, H4C5, HCFC1R1, HIC2, HLA-DPA1, IFI44L, IL5RA, INCENP, INO80B, ITPKA, KAZALD1, KRT34, LOC257152, LPAR4, LTC4S, MADCAM1, MAGEA12, MB,
MBNL3, MEG3, MFN2, MINK1, NAG18, NDNF, NDRG2, NEU3, NEURL1, NFIB, NKTR, OAS1, PCDH1, PCDHGB5, PCNX1, PDGFB, PEX16, PIP4K2B, PLCG2, PNMA2, POU2F2, PRDX2, PRSS16, REX1BD, RGS12,
RPH3AL, RPS3A, SAYSD1, SCD5, SCEL, SCIN, SCN3B, SMAD6, SSTR4, ST3GAL4, STARD3, STUM, SULT1A2, TBC1D17, TBX1, TCP11L1, TGFBR2, TNFSF10, TUBGCP2, UNC119, VPS53, XAF1, ZNF778

Decreased expression (97):
- SLC35G2 (solute carrier family 35 member G2)
- SDC3 (syndecan 3)
- C1orf159 (chromosome 1 open reading frame 159)
- POMT2 (protein O-mannosyltransferase 2)
- FAM186A (family with sequence similarity 186 member A)
- NLRX1 (NLR family member X1)
- DDX54 (DEAD-box helicase 54)
- TNFSF13 (TNF superfamily member 13)
- EXOC5 (exocyst complex component 5)
- MAGEF1 (MAGE family member F1)
- KRI1 (KRI1 homolog)
- RAB33B (RAB33B, member RAS oncogene family)
- APLP1 (amyloid beta precursor like protein 1)
- TMEM183A (transmembrane protein 183A)
- RABL6 (RAB, member RAS oncogene family like 6)
- PPRC1 (PPARG related coactivator 1)
- BATF3 (basic leucine zipper ATF-like transcription factor 3)
- OVGP1 (oviductal glycoprotein 1)
- IFT46 (intraflagellar transport 46)
- SLC25A40 (solute carrier family 25 member 40)
- TCTA (T cell leukemia translocation altered)
- ACAD10 (acyl-CoA dehydrogenase family member 10)
- ARMC7 (armadillo repeat containing 7)
- CTSF (cathepsin F)
- FUZ (fuzzy planar cell polarity protein)
- MOXD1 (monooxygenase DBH like 1)
- RRN3 (RNA polymerase I transcription factor RRN3)
- LOC202181
- FADS2 (fatty acid desaturase 2)
- URM1 (ubiquitin related modifier 1)
- KIFC1 (kinesin family member C1)
- GALNT14 (polypeptide N-acetylgalactosaminyltransferase 14)
- USP5 (ubiquitin specific peptidase 5)
- POTEKP (POTE ankyrin domain family member K, pseudogene)
- PAK6 (p21 (RAC1) activated kinase 6)
- TRAIP (TRAF interacting protein)
- CNNM4 (cyclin and CBS domain divalent metal cation transport mediator 4)
- RPAP1 (RNA polymerase II associated protein 1)
- IPPK (inositol-pentakisphosphate 2-kinase)
- HSD17B2 (hydroxysteroid 17-beta dehydrogenase 2)
- H3C8 (H3 clustered histone 8)
- SYNE3 (spectrin repeat containing nuclear envelope family member 3)
- SERTAD3 (SERTA domain containing 3)
- MOSPD3 (motile sperm domain containing 3)
- NDRG4 (NDRG family member 4)
- SYTL2 (synaptotagmin like 2)
- JHY (junctional cadherin complex regulator)
- HDAC5 (histone deacetylase 5)
- TNS2 (tensin 2)
- TRPV1 (transient receptor potential cation channel subfamily V member 1)
- OR7E156P (olfactory receptor family 7 subfamily E member 156 pseudogene)
- TMEM121 (transmembrane protein 121)
- SLC1A3 (solute carrier family 1 member 3)
- GLDC (glycine decarboxylase)
- MAP3K2 (mitogen-activated protein kinase kinase kinase 2)
- POR (cytochrome p450 oxidoreductase)
- PACSIN3 (protein kinase C and casein kinase substrate in neurons 3)
- MYO1E (myosin IE)
- RNF146 (ring finger protein 146)
- PDE12 (phosphodiesterase 12)
- PTCD2 (pentatricopeptide repeat domain 2)
- SNAPC2 (small nuclear RNA activating complex polypeptide 2)
- TSPAN8 (tetraspanin 8)
- RAB8B (RAB8B, member RAS oncogene family)
- MYO1D (myosin ID)
- PTPN18 (protein tyrosine phosphatase non-receptor type 18)
- GTF2I (general transcription factor IIi)
- SUZ12P1 (SUZ12 pseudogene 1)
- MACO1 (macoilin 1)
- SLC4A2 (solute carrier family 4 member 2)
- H2AC11 (H2A clustered histone 11)
- PLCB3 (phospholipase C beta 3)
- DNAJB2 (DnaJ heat shock protein family (Hsp40) member B2)
- SHROOM2 (shroom family member 2)
- ZFHX3 (zinc finger homeobox 3)
- ETNK2 (ethanolamine kinase 2)
- CLEC2B (C-type lectin domain family 2 member B)
- CHIC2 (cysteine rich hydrophobic domain 2)
- USP21 (ubiquitin specific peptidase 21)
- ERN2 (endoplasmic reticulum to nucleus signaling 2)
- CCDC25 (coiled-coil domain containing 25)
- MRPL41 (mitochondrial ribosomal protein L41)
- NUDT13 (nudix hydrolase 13)
- DYNC1I1 (dynein cytoplasmic 1 intermediate chain 1)
- CATSPERZ (catsper channel auxiliary subunit zeta)
- GNA13 (G protein subunit alpha 13)
- DECR2 (2,4-dienoyl-CoA reductase 2)
- ZNF215 (zinc finger protein 215)
- S100A14 (S100 calcium binding protein A14)
- ZNF254 (zinc finger protein 254)
- TBC1D10B (TBC1 domain family member 10B)
- MUC3B (mucin 3B, cell surface associated)
- OTUB2 (OTU deubiquitinase, ubiquitin aldehyde binding 2)
- CDH3 (cadherin 3)
- JUNB (JunB proto-oncogene, AP-1 transcription factor subunit)
- FBXL7 (F-box and leucine rich repeat protein 7)
- CDC37L1 (cell division cycle 37 like 1, HSP90 cochaperone)
